PINK1 KO MOUSE GSE60413 SAMPLE 2276
Mus musculus, KEA3, kinase perturbations GEO library

Content: genes that change after a single kinase is perturbed (GEO study)

Genes (368):
1110059E24Rik, 1700003I16Rik, 1700023H06Rik, 2010002M09Rik, Nbdy, 2310067E19Rik, 2610300M13Rik, 2610306M01Rik, 2810416G20Rik, 2900042A17Rik, 3110005L24Rik, 4930414F18Rik, 4930423K06Rik, Pnma8a, 4930570G19Rik, 4930581F22Rik, 4930594M17Rik, 4932439E07Rik, 5033403F01Rik, 5430400D12Rik, 6330525I24Rik, 7420700N18Rik, 9030619P08Rik, Cfap300, 9330112F22Rik,
9430047G12Rik, A230059L01Rik, A430108G06Rik, Aacs, Abcb1a, Abcd2, Abhd8, Acnat2, Acss2, Adamdec1, Adgre1, AI195470, Aif1, Ajuba, Alas1, Aldh1l1, Alox15, Ap1s3, Apol9b, Arhgef26, As3mt, Atp6v0d2, Atp6v0e2, AU014876, AU014965,
AU015263, AU022531, AW112010, B3galt1, B4galt1, B830008J18RIK, BB045044, Bbc3, BC021614, BC023105, BC025446, BC048546, BC053393, BC089597, Bid, Btk, Btla, C1qa, C1qc, Calhm6, Camkk2, Casp4, Cbr1, Ccdc25, Ccdc68,
Ccl27b, Ccl5, Ccl6, Ccnd1, Cd163, Cd1d2, Cd24a, Cd52, Cd5l, Cd74, Cdh1, Cep83os, Ces4a, Cish, Clec2h, Clec4a3, Clec4f, Clec7a, Clta, Cnga4, Col15a1, Col4a5, Csf1r, Ctla2b, Ctsc,
Cux2, Cxcl14, Cxcl9, Cyb561, Cyba, Cybb, Cyp17a1, Cyp2c39, Cyp2c68, Cyp2g1, Cyp3a16, Cyp3a41b, Cyp3a44, Cyp4f16, Cyp51, Cyp7a1, Mtnap1, D130043K22Rik, D130062J21Rik, D18ERTD232E, D230044B12Rik, D3Ertd740e, D9Wsu90e, Dapk2, Dct,
Ddn, Ddx60, Dhcr7, Dio1, Dntt, E030016H06Rik, Epop, Eci3, Eif4e3, Elovl6, Esr1, Fabp5, Fabp7, Fam25a, Fasn, Fgl1, Fmo2, Fmo3, Fmo4, Folr2, Foxa2, Fpr2, Fzd8, Gadd45a, Gbp10,
Gbp2, Gbp2b, Gbp3, Gbp6, Gbp7, Gbp8, Gm10482, Gm11266, Ccl27al, Gm15085, Catspere2, Gm19966, Gm2788, Gm2897, GM3601, GM7111, Gm8267, Gng7, Gpcpd1, Bhlhb9, Grb10, Grem2, Grk3, Gtpbp4, H2-Aa,
H2-Ab1, H2-Eb1, H2-Q2, H2-Q6, H2-Q7, H2bc21, Hacd4, Hacl1, Hao2, Heg1, H3c15, Hk2, Hmgcr, Hmgcs1, Hsbp1l1, Hsd3b1, Htr1d, Htra4, Hycc1, Id2, Id3, Idi1, Ifi44, Ifi47, Ifit1,
Ifitm1, Igha, Igtp, Iigp1, Il18bp, Irgm1, Irgm2, Jade3, Kyat3, L1td1, Lcn2, Lilrb4a, LOC100504837, LOC100505066, LOC100505087, LOC548102, Lpl, Lratd2, Lrp11, Lrtm1, Lss, Ly6a, Lyz2, Mapk8ip1, Marco,
Megf9, Mks1, Mmd2, Mmp19, Mpeg1, Mpst, Msmo1, Mup10, Mvd, Mvk, Myadm, Nampt, Nap1l3, Nat8f1, Neat1, Nepn, Nfe2, Nfkbiz, Nhlrc1, Nid2, Nipal1, Nnmt, Nolc1, Nop58, Nr1i2,
Ca2, Ear2, Nrep, Nrros, Nt5e, Nucb2, Olig1, Onecut1, Orm3, Osgin1, Oxct2a, P2ry12, P2ry14, P2ry6, Papolg, Pcolce2, Pcsk9, Pde4b, Pdilt, Pex26, Pik3r1, Pilra, Pim1, Pink1, Pla1a,
Pla2g4a, Plaat3, Pld4, Pls1, Plxnb1, Pmvk, Poln, Ppan, Pprc1, Prl8a8, Prlr, Prom1, Psmb9, Ptgds, Ptk6, Pus7l, Rab39a, Rad1, Rad51b, Rarb, Rbp1, Rcan2, Rdh11, Rdh9, Rgs1,
Rps4l, Rrs1, Rsl1, Rsph4a, Rtn4, Saa2, Saa3, Samd9l, Sc5d, Sdr42e1, Serpina4-ps1, Siglece, Slc16a6, Slc1a6, Slc22a26, Slc22a27, Slc22a3, Slc23a1, Slc43a1, Smoc2, Socs2, Spi1, Spr, Sqle, St3gal4,
Sult1e1, Sult2a2, Sult3a1, Sult5a1, Sybu, Tbc1d8, Tbx2, Tceal8, Tdpoz1, Tet2, Tgm1, Tgtp1, Timd4, Tmem101, Tmem71, Tmem98, Trdmt1, Treml4, Trim13, Tsr1, Tubgcp6, Tuft1, Ugt2b37, Usp18, Vmn1r53,
Vmn1r9, Vnn1, Vsig4, Wdr45b, Wif1, Wnt5b, Xist, Xlr4c, Zbed4, Zbp1, Zbtb16, Zfp58, Zfp748, Zfp784, Zfp809, Zfp870, Zfp930, Zyg11a
